Organism: Homo sapiens
Source: Harmonizome dataset LINCS L1000 CMAP Signatures of Differentially Expressed Genes for Small Molecules
Set type: small molecule perturbation
Association: gene-small molecule associations by differential expression of gene following small molecule perturbation
Measurement: gene expression by L1000 assay

Increased expression (261):
1060P11.3, ABLIM1, ACTC1, ADRB2, AGL, ALCAM, ALDH2, ALDH3A2, ALOX15B, AMIGO2, ANK3, ANOS1, ANXA3, AOPEP, APOBEC3B, APOD, AQP1, ASNS, ASS1, ATF3, ATP1B1, BAMBI, BCL3, BCL6, BIRC3,
BLNK, BMP4, BMP7, BPHL, BST2, CALB1, CAPN1, CBLB, CCL2, CCL4, CD24, CDKN2A, CEBPD, CELF2, CFB, CFLAR, CLU, CNN1, COCH, COL11A1, COL3A1, COL5A2, COL9A2, COL9A3, CRABP2,
CRYAB, CRYM, CSF2RB, CSRP1, CSRP2, CST3, CX3CL1, CXCL10, CXCL11, CXCL2, CYP1B1, CYP51A1, DAXX, DDIT4, DDR1, DDX60, DEFB1, DEPP1, DEPTOR, DHCR7, DHRS7, DLK1, DPP4, EDN1, EFNA1,
EGF, EGFL6, EIF5A, ELF3, EPB41L3, EPCAM, EPHX1, FABP4, FBLN1, FGFR2, FHL1, FILIP1L, FOLR1, FOXO1, FTH1, FXYD3, GADD45B, GANAB, GBP1, GP2, GPC1, GPRC5A, GRB10, GREM1, GSN,
GSTM3, GULP1, H2AC6, HERC5, HERC6, HERPUD1, HEY1, HLA-DQA1, HLA-DQB1, HLA-F, HSD17B11, HSPA1A, HSPB1, HSPB8, ICAM1, ICAM3, IFI27, IFI35, IFI44, IFI44L, IFI6, IFIH1, IFIT1, IFIT3, IFITM1,
IFRD2, IGFBP3, IGL, IGSF3, IL32, IMPA2, INAVA, INHBA, IRF7, IRF9, ISG15, ISG20, ITGAV, KLF6, KLK11, KRT7, L1CAM, LAMA4, LAMP3, LCN2, LGALS3BP, LMCD1, LPL, MAGEA3, MAGEA6,
MALT1, MDK, MEF2C, MFAP5, MMP7, MN1, MSMB, MSRB2, MUC1, MX1, MX2, NEB, NEDD9, NEFH, NEFL, NEFM, NFKB1, NFKBIA, NNMT, NQO2, NUPR1, NXN, OAS1, OAS2, OAS3,
OPTN, OXTR, P4HA2, PCP4, PDGFRL, PDZK1, PEG10, PIR, PKIG, PLAAT3, PLBD1, PLLP, PLOD2, PLSCR1, PON2, PRSS21, PRUNE2, RAB25, RCAN1, RELB, RGS1, RGS16, RGS2, RHOB, RSAD2,
RTN1, RYBP, S100A11, SAMD4A, SCGB1A1, SCNN1A, SCUBE2, SERPINB9, SFN, SFTPA2, SFTPB, SFTPC, SH3BGRL, SIDT2, SLC1A1, SLC1A3, SLC1A4, SLC47A1, SLC6A8, SLC7A11, SLPI, SOD2, SORBS1, SOX2, SPRED2,
ST6GALNAC2, STAT1, STAT3, STK38L, STMN2, STOM, SULF1, TACSTD2, TAP1, TARP, TCIM, TGFBR3, TKT, TMOD1, TMPRSS2, TMSB15A, TNFAIP2, TNFAIP3, TNFRSF10B, TNFSF10, TNNC1, TNNT1, TPD52L1, TPM1, TPP1,
TRIM2, TSC22D3, TUFT1, UCP2, USP18, VDAC1, VLDLR, VSNL1, WFDC2, WIPI1, YME1L1

Decreased expression (151):
IL1R2 FKBP1A VCAN STAR FMOD MTF2 RGCC ENG FJX1 IGFBP2 XIST SELENOP GLRX G0S2 HLA-DPA1 FCGBP TMEM158 TIMP3 NELL2 DKK3 NRIP1 PGAM1 NAV3 GOLM1 KIT
ELK3 EMP1 CA2 KRT81 HMGA2 TSPAN4 EREG INSM1 ECM1 GALNT6 PLAU PKP2 EIF4A1 TGFBR2 PSPH IGFBP1 LPAR1 F13A1 ITGB5 NET1 CCND2 BEX3 BCL11B NETO2 FOSL1
POSTN S100A8 PHLDA1 ADORA2B OLFM4 COMP HSPD1 CKS2 MAB21L2 ANPEP VPS28 SYNE3 TCF7L2 UGT2B15 SCGB2A2 KCTD12 NPTX1 MET CRYBG1 OAT COL13A1 ME2 DAB2 GABRP KHDRBS3
FXYD2 DNMT3A DNAJB6 NT5E H4C3 THBD COL6A2 THAP11 DUSP3 AKR1C3 STX1A ALDH5A1 PEG3 XPO7 DKK1 EGR1 IGHM SLC35F2 SLC16A3 CTSK LGALS2 MYBL1 CLEC3B IARS2 TM4SF1
MAPK13 COL6A3 F3 CD44 ABCC3 AGTR1 PRSS2 FYB1 CCNE2 HSPH1 COLEC11 F5 ACOX2 FABP1 PDGFRA CDH11 FAS PRKAR2B VNN1 TLR4 CFD LY75 MBP GAL DNAJC12
ISLR TSPAN5 ARHGAP29 CDCA4 LDB2 C7 NRP1 STC1 CCND1 EVI2A PAEP EGR3 LAPTM5 MMP9 TRPA1 ITGA6 FABP5 SORD PPARG DUSP6 GSAP RPIA CXCL14 CXCR4 RAC2
FLRT2

Set: BRD-K49865102_PD-0325901_HA1E_24_h_1.11_um
